Gene set: Genes Up-Regulated By HSP90 Inhibitor In Quadriceps Of R6/2 Mice GSE95602
Species: Mus musculus
Database: Enrichr library HDSigDB Mouse 2021
Study: GSE95602
Set type: gene signatures collected for Huntington's disease research
Resource: https://www.hdinhd.org/

Genes (52):
Nat1, Gnat2, Cox15, Bag3, Slc29a2, Hspd1, Cacybp, Swt1, Esrp1, Gprasp1, Hspa4l, Lrr1, Hhex, Stip1, Phlda2, Nle1, Grxcr1, Hspa1a, Slc27a5, Nppc, Neil3, Edrf1, Ccdc117, Myh4, Ankrd34a,
Dnaja1, Chordc1, Hsp90aa1, Tmem33, Pcdh8, Unc45b, Dlx3, Atad2, Ccr6, Dedd2, Slc2a2, Ahsa1, Snca, Hilpda, P4ha1, Pelo, Tfap2c, Lin7b, Hspa1b, Fkbp4, Serpinh1, Golt1a, Dnajb1, Hsph1, Dok6,
Atoh1, Slc5a3
